Organism: Homo sapiens
Source: Harmonizome dataset Carcinogenome Chemical Perturbation Carcinogenicity Signatures
Set type: small molecule perturbation
Association: gene-small molecule perturbation associations by differential expression of gene following small molecule perturbation
Measurement: gene expression by L1000 assay

Increased expression (22):
- CHN1 (chimerin 1)
- P4HTM (prolyl 4-hydroxylase, transmembrane)
- SFTPB (surfactant protein B)
- MSRA (methionine sulfoxide reductase A)
- MYLK (myosin light chain kinase)
- PMM2 (phosphomannomutase 2)
- CYCS (cytochrome c, somatic)
- CDPF1 (cysteine rich DPF motif domain containing 1)
- NUDT9 (nudix hydrolase 9)
- NOSIP (nitric oxide synthase interacting protein)
- GSTZ1 (glutathione S-transferase zeta 1)
- MAP7 (microtubule associated protein 7)
- PPARG (peroxisome proliferator activated receptor gamma)
- SLC25A46 (solute carrier family 25 member 46)
- IKBKE (inhibitor of nuclear factor kappa B kinase subunit epsilon)
- ZNF589 (zinc finger protein 589)
- GATA3 (GATA binding protein 3)
- LOC122526780 (uncharacterized LOC122526780)
- CNPY3 (canopy FGF signaling regulator 3)
- HMOX1 (heme oxygenase 1)
- EGF (epidermal growth factor)
- MOK (MOK protein kinase)

Decreased expression (16):
ZNF586 OXA1L ISOC1 MAPK13 LDHD HERPUD1 IARS2 TLR4 PECR DNAJB6 ZNF134 FGFR4 DDIT4 PPOX CRELD2 FURIN

Set: CRCGN010_HEPG2_24H:L01
edaravone 40.2 um perturbation at 24 h in HEPG2 (Carcinogenome)
